# CPC006 NCIH2073 6H-pac 1-10.0

Organism: Homo sapiens
Source: Enrichr library LINCS L1000 Chem Pert
Set type: genes differentially expressed after treatment with a drug or compound
Resource: https://clue.io/

Up-regulated or higher (104):
ABCA4, ABCC6, ACVR1, ADAP1, ADH5, AGPAT1, AHNAK, AIF1, AKT1, ALMS1, AP3D1, APC2, APOE, ARHGAP19, ASCL2, BCAM, BIRC2, BRAP, BTD, C19orf53, CACNA1G, CALU, CAPZA2, CBLL1, CCDC144A,
CCDC198, CCNB2, CD300A, CDC42EP1, CDKN2D, CEP68, CEP76, CETN1, CFAP68, CIAPIN1, COCH, COLGALT2, CPA2, CPD, CST6, CYP1A2, DBP, DCAF11, DHX9, DPT, DTNA, DUSP7, EIF3M, EPM2A, EPS15,
EPS8L2, ERAL1, ESR1, FAIM, FCER1G, FLJ42627, FOXG1, GADD45B, GHR, GNL2, GPATCH1, GRN, GTF2H3, HAVCR1, HNRNPL, HUS1, IFT122, IFT81, ITGA2B, JPT2, KCNJ5, KIR2DS5, LRPAP1, NFKBIB, NKAPD1,
NPHP4, PAX4, PDGFRA, PLCE1, PLS1, PPARG, PPIB, PPID, PPIL2, PPP1CA, PRL, PTN, PWP1, RBMX, RFX5, SEC63, SLC75A1, STIMATE, TANK, TCP11L1, TFEB, TLCD3A, ULK2, USP15, UTP25,
ZNF93, ZNHIT1, ZPBP, ZRSR2

Down-regulated or lower (41):
- AKAP8L (A-kinase anchoring protein 8 like)
- ANKRD36BP2 (ankyrin repeat domain 36B pseudogene 2)
- AP1S2 (adaptor related protein complex 1 subunit sigma 2)
- ASB1 (ankyrin repeat and SOCS box containing 1)
- ASS1 (argininosuccinate synthase 1)
- ATF4 (activating transcription factor 4)
- ATP5PB (ATP synthase peripheral stalk-membrane subunit b)
- ATP9A (ATPase phospholipid transporting 9A)
- BABAM2 (BRISC and BRCA1 A complex member 2)
- CAPN1 (calpain 1)
- CD7 (CD7 molecule)
- CNTLN (centlein)
- CORO1A (coronin 1A)
- CTAGE1 (cutaneous T cell lymphoma-associated antigen 1)
- CTNND1 (catenin delta 1)
- DAXX (death domain associated protein)
- DDX19A (DEAD-box helicase 19A)
- DHRS2 (dehydrogenase/reductase 2)
- EHMT1 (euchromatic histone lysine methyltransferase 1)
- FAM120A (family with sequence similarity 120 member A)
- FAM234B (family with sequence similarity 234 member B)
- FYN (FYN proto-oncogene, Src family tyrosine kinase)
- GFI1B (growth factor independent 1B transcriptional repressor)
- GOLGB1 (golgin B1)
- GSTA1 (glutathione S-transferase alpha 1)
- IFNA2 (interferon alpha 2)
- INPP1 (inositol polyphosphate-1-phosphatase)
- LIN7A (lin-7 cell polarity scaffold A)
- MAGEB2 (MAGE family member B2)
- MELK (maternal embryonic leucine zipper kinase)
- MYBL2 (MYB proto-oncogene like 2)
- MYL9 (myosin light chain 9)
- NFIB (nuclear factor I B)
- OGDH (oxoglutarate dehydrogenase)
- OXCT1 (3-oxoacid CoA-transferase 1)
- POU2F1 (POU class 2 homeobox 1)
- RASA1 (RAS p21 protein activator 1)
- RB1 (RB transcriptional corepressor 1)
- RECK (reversion inducing cysteine rich protein with kazal motifs)
- SOX11 (SRY-box transcription factor 11)
- TM4SF1 (transmembrane 4 L six family member 1)
